Organism: Homo sapiens
Source: Harmonizome dataset Carcinogenome Chemical Perturbation Carcinogenicity Signatures
Set type: small molecule perturbation
Association: gene-small molecule perturbation associations by differential expression of gene following small molecule perturbation
Measurement: gene expression by L1000 assay

Increased expression (17):
ABCC5, HERC6, P4HTM, ADGRE5, TXNL4B, NUDT9, SOCS2, DYNLT3, PKN1, CHN1, MAP7, RAB11FIP1, PSMA3, BPHL, CDC45, KLHL9, SUMF2

Decreased expression (20):
CCNB2 OXA1L CNDP2 DUSP6 CDKN1B MAP4K4 NRIP1 CCNB1 RALB TLR4 GNAS MAPK13 NR2F6 TRAPPC6A TLCD3A IGSF1 ZNF385D HMG20B UNC5C ITGB1BP1

Set: CRCGN010_HEPG2_24H:G18
withaferin-a 0.62 um perturbation at 24 h in HEPG2 (Carcinogenome)
